# CPC006 HA1E 6H-gw 843682x-10.0

Organism: Homo sapiens
Source: Enrichr library LINCS L1000 Chem Pert
Set type: genes differentially expressed after treatment with a drug or compound
Resource: https://clue.io/

Up-regulated or higher (48):
- ADH5 (alcohol dehydrogenase 5 (class III), chi polypeptide)
- ALDH3A2 (aldehyde dehydrogenase 3 family member A2)
- ALDH6A1 (aldehyde dehydrogenase 6 family member A1)
- AP2S1 (adaptor related protein complex 2 subunit sigma 1)
- APOOL (apolipoprotein O like)
- ARHGAP25 (Rho GTPase activating protein 25)
- ARIH1 (ariadne RBR E3 ubiquitin protein ligase 1)
- AURKA (aurora kinase A)
- BCL10 (BCL10 immune signaling adaptor)
- BIN1 (bridging integrator 1)
- BRD4 (bromodomain containing 4)
- C11orf71 (chromosome 11 open reading frame 71)
- C5 (complement C5)
- CARMIL1 (capping protein regulator and myosin 1 linker 1)
- CCDC59 (coiled-coil domain containing 59)
- CENPS (centromere protein S)
- CEP76 (centrosomal protein 76)
- CERS4 (ceramide synthase 4)
- CORIN (corin, serine peptidase)
- CUL5 (cullin 5)
- CYP51A1 (cytochrome P450 family 51 subfamily A member 1)
- EMC7 (ER membrane protein complex subunit 7)
- ERG (ETS transcription factor ERG)
- GRID2 (glutamate ionotropic receptor delta type subunit 2)
- GTF3C2 (general transcription factor IIIC subunit 2)
- HDGFL3 (HDGF like 3)
- IKBKB (inhibitor of nuclear factor kappa B kinase subunit beta)
- IKBKE (inhibitor of nuclear factor kappa B kinase subunit epsilon)
- JPT2 (Jupiter microtubule associated homolog 2)
- KIR3DL1 (killer cell immunoglobulin like receptor, three Ig domains and long cytoplasmic tail 1)
- KXD1 (KxDL motif containing 1)
- MNAT1 (MNAT1 component of CDK activating kinase)
- NIPSNAP1 (nipsnap homolog 1)
- PAX4 (paired box 4)
- PLCE1 (phospholipase C epsilon 1)
- PRCP (prolylcarboxypeptidase)
- RFC2 (replication factor C subunit 2)
- SLC14A2 (solute carrier family 14 member 2)
- SMNDC1 (survival motor neuron domain containing 1)
- SYK (spleen associated tyrosine kinase)
- TDP2 (tyrosyl-DNA phosphodiesterase 2)
- TIMM9 (translocase of inner mitochondrial membrane 9)
- TRIM13 (tripartite motif containing 13)
- TSKU (tsukushi, small leucine rich proteoglycan)
- UBE2C (ubiquitin conjugating enzyme E2 C)
- UBQLN2 (ubiquilin 2)
- URI1 (URI1 prefoldin like chaperone)
- WASHC3 (WASH complex subunit 3)

Down-regulated or lower (18):
NOP14-AS1, CAPN1, AGRN, FOXM1, KPNA6, IFT74, KPNB1, DDX3X, MAPKAPK2, EGFR, PPP6R1, COX7B, MYDGF, ZNF821, ZNF83, GTF2E2, ZNF365, HTR3A
